Priming Erα Ordered Cooperative GSE95122 1
Homo sapiens, Enrichr library RNAseq Automatic GEO Signatures Human

Study: GSE95122
Set type: genes differentially expressed between conditions of a GEO RNA-seq study

Up-regulated or higher (250):
AC027612.6 PLEKHA6 PEAR1 MT-CO2 BLZF2P WDR27 SLC44A3-AS1 SPRN ADGRG6 DAGLA STARD13 ZBTB5 PASD1 DBNDD2 THY1 STUM RP11-844P9.2 RP11-274B21.2 HSPG2 GPS2 TRIO MYPN ZNF79 MPP3 BLID
MARCHF4 CD274 ALOX12P2 NLE1 NSUN2 CMIP GPRC5A ZFHX3 HS3ST3B1 BMP6 MT-ND5 MT-ND6 CBX6 RUSC2 ZNF354B C1orf226 TLN2 MARCHF3 HMGXB3 TMEM204 LY6K PTPRF COL4A2 MYH10 MAP2K6
SERHL2 ADGRV1 TPM2 WASH5P RCC2 GPN3 RAP1GAP2 MTRNR2L8 EZH2 MROH1 EGFR MTRNR2L1 FOXK2 GNL3L ATIC MTCL1 TEAD4 KLHL29 CHD3 RP11-22B23.1 STARD7 UBR4 DNMT3B RBM33 SIAE
RPL31 CEP250 ANKFY1 SCARF1 HMGN1 GAS2L3 WASH7P WASH3P IGF2BP2 SAMD4A SACK1G CIAO1 TXNDC5 ZNF367 HSP90B1 HERC2 ATP2A2 MT-ND2 PCID2 NLK CHSY3 LIPT1 HINT3 TMEM201 TBCD
NUP153 RAB11FIP5 PALM2AKAP2 TZMP1 SYNPO MCF2L VPS13A CCN1 ATP6V0E2 CRY1 FGFR4 HDLBP MT-CYB AUP1 AP2B1 SPAG5 ARHGAP23 GCFC2 AFDN ACTG1 TMPRSS13 G3BP1 FBXO40 RIC1 SNCAIP
MRPS5 ANKRD36C FAM13B MT-CO1 NIN MT-ATP6 ATP11A PYGL PRKCA RPL23 FBXO41 TUBGCP3 DNAJB6 EID3 MTATP6P1 LIMCH1 MDN1 LRRC20 SLC8A3 ALDOC PLCE1 FAHD2B FAM120C OBSCN SRRM2
CDH4 CNTROB CLVS1 TET3 RP11-575G13.2 DMAC1 FGF1 CTTN C9orf40 CAVIN1 MAT2A PGM5P2 COL12A1 DYSF TCERG1 MT-ND3 DUSP2 USP22 MTRNR2L10 CCT7 SLAMF7 TOMM5 PI4KAP1 TBC1D8 SACK1A
UTRN YPEL4 SNRNP200 ALPK2 BLTP2 ZCCHC7 GLI2 SCMH1 IL11 SELENOM RRP7A OTOGL WASH6P TPP2 PPEF2 MCM5 PLXNB2 NPIPB3 ANO7 EIF3FP1 KLC3 CDK5RAP2 FLNC TLCD3A CD74
RANBP6 MTSS2 MYH9 TMEM18 WASH2P MTCO1P12 WDR74 PPRC1 MITF ARHGEF28 PIEZO1 CREB3L2 MGAT5B STOML2 MT-ND4 RAPGEFL1 ECPAS DCAF8 PCBP1 MT-CO3 NUCLEOLIN PLPP6 ACTR1B INSIG1 NOL6
GPR151 MERTK MT-ND1 ZXDB PLEKHG4 MPDZ NOC3L EPB41L2 MYO1B FRMD6 HK2 RAPGEF3 KANSL3 MT-ND4L USP36 MTND2P28 C8orf33 TAF7 FAM157A HCLS1 PITPNM3 SH2D5 JAK2 GPHN FICD

Down-regulated or lower (250):
CIDECP1, LMBR1L, HYCC1, BTBD2, COBLL1, PRKAG1, MARF1, MED29, NFKB1, C19orf25, TRAF1, ARL4C, MBLAC1, CFAP43, BRD3, GTPBP8, ARMC6, SATB1, SMG9, RETREG3, PRX, IL1B, H3-3A, STAM2, CIMAP2,
BUD31, TMEM132A, RWDD2B, CAT, ALDH16A1, NEU1, QTRT1, NAPSA, SUSD5, CELF5, OPTN, SLC13A3, PPM1L, FERMT1, BLOC1S3, GANC, NMNAT2, RARG, CYTH2, ZFP36L2, C3orf18, USP53, DPH3, RAB11B, SLC22A5,
POLM, MAP2K7, FMNL3, LAMA2, IRF2, TAGAP, PLXNA4, GPR132, SWSAP1, VEGFA, APBA3, PHF21A, AMPD3, HLA-E, CTC-559E9.6, GTF2F1, HOMEZ, DOCK10, ANGPTL4, RNF141, ZNF629, PEDS1, PLA2G4C, MAP3K2, MOB3A,
OAS2, ZSWIM4, IER5L, RPS6KA2, ZNF627, ZNF616, COQ8B, CYTH4, BLVRB, CTC-471F3.5, FBXO32, FMN1, ZNF776, ZNF266, CD70, TPP1, CTD-2623N2.3, THBS1, SOX9, ZNF557, GAB3, EPOR, SP7, PPP5D1P, BAX,
RASIP1, NOX5, OAZ1, MAU2, DNASE2, ARLN, OASL, ZNF235, RETREG1, RFPL4A, PRPH2, HDDC3, AKT1S1, TSC22D1, C1orf56, PSPN, SPACA6, PORCN, PSMC2, BMERB1, MEGF8, ZNF227, ZNF136, SDR42E2, TECR,
ITGA5, MEX3C, ULK1, DDB2, ERMAP, KANK2, NEURL1, ZNF311, ANKLE1, WNT5A, CASP6, RP11-266L9.4, DPP9, CBLB, ZNF799, STON2, TMEM198B, SLC27A1, UBL5, ZNF558, TIFA, CPEB4, PTPRE, MAST3, MMP14,
ESR2, SLC25A44, SEL1L, DBP, HECW1, NR2F1, POLD4, ZNF708, TENM4, ZNF561, SPTLC3, RP11-327P2.7, CHMP4A, TLE5, ANKRA2, PGPEP1, ACTMAP, WDR20, NECTIN3, SMUG1, NIT1, RAB8A, IRAK2, GCDH, SIGLEC1,
ZNF223, IQSEC2, SYCE2, BMF, MZF1, UNC13A, BBS2, ZNF792, METTL25B, KXD1, SH3KBP1, PCSK1, GGPS1, NR1H2, TBR1, ZNF584, SPINT2, PHYH, RAB31, TIPARP, PCDHB14, TMEM184C, DEDD2, SKAP2, DSE,
HOOK2, KLHL26, ELL, TTYH1, RABL6, LTBP1, PIEZO2, ZNF559, ZNF564, NTPCR, CNR1, SAMD9, TNIP1, ST3GAL1, GDE1, ADGRD1, TBCB, IFI44, SIRPB1, ZNF555, ACAP1, EAF1, BMP4, LRP10, GTPBP3,
FBXL12, DMPK, TAP1, GCC2, ANTXR2, TMEM229B, STK32A, DNAAF9, MINDY1, ZNF709, OTUD1, PPL, CMC1, NOTCH4, PIAS4, SLC37A2, C19orf67, ZNF333, CES2, MRFAP1L1, EPAS1, MARCHF2, LAMC2, ZNF497, APOBEC3F
